# hMPV_12Hour_18234263_GSE8961

Organism: Homo sapiens
Source: Harmonizome dataset GEO Signatures of Differentially Expressed Genes for Viral Infections
Set type: virus perturbation
Association: gene-virus associations by differential expression of gene following viral infection
Measurement: gene expression by microarray

Increased expression (300):
TAP1, USP15, MLPH, CMPK2, TDRD7, RFC1, CTSS, GPAT3, SNX6, APP, IFIT2, APOL6, IFIT5, IFIT3, SAMHD1, LRP8, ERV3-2, IRF9, RASSF2, NFKBIA, NLRC5, PNPT1, CXCL10, SPG21, PDIA3,
PCGF5, CEBPB, WDR26, MLKL, SP110, TAF13, ANGEL2, DRC9, STX17, FKBP11, ADSL, PARP9, B2M, DSP, JUN, RNF19B, MYD88, RSAD2, RAB5IF, CCL2, GRB10, TMEM252, IL17RD, USP18, KLF4,
PSMF1, SERTAD4, GAB1, PTPRM, TRIM22, KRTCAP2, IFI44, HSPA1A, GFPT2, NOPCHAP1, RPL36AP52, SFRP1, PHF11, FKBP14, TANC2, PSME2, TNFAIP3, DUSP5, USP12, SAMD9L, RICTOR, STAT1, CXCR4, HHIPL2, LIN7B,
SP100, S100A8, RPL11, MASP2, NUDT2, IRF1, SLC2A12, RIGI, WIPI1, ADAR, C5, CARINH, ASH1L-AS1, SLC7A6OS, MAPK4, BMPR2, SOD2, NGRN, SCRN1, SLC18B1, RRAGC, RSAD1, HSPA6, IFI44L, TNFSF10,
RPL3, FHIT, ZEB2, SYT5, CREBRF, EEF1A1, NXN, IFIH1, NMI, PIM1, PPIB, MIX23, MT2A, CNNM1, SCAMP1, USP28, ZC3HAV1, APLF, POP5, MYO19, AQP5, LOC401317, CDIPT, CAV2, PTX3,
PLSCR1, GPR180, PPP2R2A, TMEM140, APOL1, ENOX1, MIR100HG, DYNLT1, SYT17, STON2, IL4R, RPS18, TRIM4, EIF2AK2, LOC153682, CD63, RTP4, TRIR, IL15RA, ITGA2, NUDT14, XAF1, SIX3, SPATS2L, TCF7L2,
IFIT1, TRIM38, RIN2, DNAJA1, DKK3, PPIC, JAK2, STK24, EGR1, TBC1D8, MX1, DNAJB9, PLPP5, ETS1, BATF2, MOB3C, NUP153, CXorf38, TRIM21, PCYOX1, E2F6, TRIM14, GBP3, PAPOLG, PMAIP1,
MIR31HG, ZNF827, CXCL16, DND1, COMMD3, ZNF655, TBC1D21, MXD1, CHMP4A, CASP4, SPCS3, RGS20, ITSN2, RPL37, PABIR3, RPL32, MKNK1, TLE4, CD274, TBC1D9, UST, PPP4R3B, CAMTA1, PRR15, BHMT2,
STATH, PIAS3, DEGS1, CALD1, SAMD9, IFI16, LCMT1, CALB1, AVEN, BCL2L15, WARS1, OAS1, OASL, NFKBIZ, LAP3, ABRAXAS1, COX6A1, TYMP, TFPI, DUSP4, SERPINE1, GEM, IPO8, RPL12, RPL36A,
HEBP1, DOC2B, CPT1A, GBP1, ST7, PSME1, SOX1, ADPRM, FGF2, CAVIN2, C5orf46, MRPL40, GPR143, VASH2, SLC31A1, OAS3, SNHG5, SLC17A5, DENND11, RPN1, GPIHBP1, NPY5R, SOCS2, JTB, TMED10,
SLC38A6, EFNA1, NAV3, UTP20, CCDC146, ZC3H11A, PPM1K, LGTN, RPS11, FAM117B, ERVFRD-1, CPA2, IFNB1, MAP2, WHAMM, OPTN, CCL4, NR2F1, ETFRF1, CTSB, STXBP6, TRIM34, ERAP2, FLJ32255, RNF149,
BACE2, RPS3A, FZD7, CUL1, BTN3A3, ARB2A, RNASE7, THG1L, GNG12, PMP22, SCCPDH, SLC52A1, PGM1, KIF9, PARP14, NUDCD1, PLPP6, C1RL, KDM2A, TENT5A, SLC30A7, GPR150, MAFF, AKAP12, ZCCHC2

Decreased expression (300):
ASRGL1, PTTG1, UBE2E3, DUSP14, ABCB6, CDH24, TRAK2, SLC25A16, KLHL36, RABEPK, CCNF, LOC729506, KATNBL1, CBX5, KIF18B, ITGAE, HMGN2, FNBP1L, NEK2, SAPCD2, UBE2C, ALPK2, PBK, MID2, INO80C,
SNAPC5, HPS4, LOC100506860, TDRD12, AURKA, STC2, CNOT1, TPX2, SKA2, ATG16L1, EIF1, SLC1A4, MPZL2, ITIH2, TDP1, H2AZ2, OIP5, PDE8A, DRG1, CDCA3, KIF4A, ARPC5L, TNPO3, RHEB, POLR2A,
SNRPD1, YLPM1, ZNF22, POLA1, ODC1, VAPA, UBAP1, CNIH4, ZCCHC4, TOMM5, MAGOHB, HOXB7, LAT2, CDCA2, SSBP4, DET1, NUSAP1, SUSD6, DDB2, SUV39H2, LSG1, PLD5, CABYR, PA2G4, ZNF436-AS1,
SNW1, ABLIM1, GON4L, MYO5C, ZW10, PLD6, WIPF2, GXYLT1, ENOX2, LOC150051, CDKN3, SPC25, ORMDL1, TRIM67, RGL1, SAAL1, HIPK1, FBL, NDEL1, SPTBN1, KCNJ6, OSBPL2, UPK1B, TMEM183A, ZNF843,
TET1, H2BC12, FRAT2, ALG1, NCAPG, NSD1, RCCD1, MED8, LOC93622, TTTY13, FOXL2, PRICKLE1, ATG9B, LOC100506730, RRM2, TUBB6, EBP, RAB23, NXPE3, SACK1D, SMARCA2, IMMP1L, CELSR2, JPT1, CBL,
CENPA, LPP, GPT2, PRPF4, FGD4, VPS26C, C9orf40, LOC100507487, YY1, CNPPD1, BORA, STK33, PHLPP2, H1-0, FBXO28, DEPDC1, NCAPG2, KMT5A, AJUBA, ZNF514, KRTAP9-4, GYS2, SPAG5, C8orf76, FAM86B3P,
CD24, CDK1, GIN1, GTSE1, HNRNPM, HK3, RBM8A, ZNF300, IFT56, PCBD2, SYCE2, CRADD, MAP3K4, GRAMD4, PDS5A, HMMR, BIRC5, TEX10, FAM222B, FANCI, EXOSC7, CDKN2C, ZKSCAN5, DCTN4, ITGB3BP,
GLTP, CCNB1, CCNA2, ZC3H18, ASPM, MYO5B, MPP2, TGIF1, SCPEP1, MRPL51, BID, MKI67, ANKRD11, PES1, SLC25A38, SLC22A24, TMEM175, ZNF266, LOC100131581, ARHGEF39, NUP93, MED13L, CYREN, SLC15A4, DCAF4,
RC3H1, RANBP9, HDHD2, MBD6, TCP11L1, PRXL2A, KATNA1, ZNF419, FADS1, ERFE, DYRK3, TFCP2L1, MRPL58, FILIP1, MAP3K9, VOPP1, RPA3, TRAPPC6B, CEP78, CEP135, NCBP3, PABPN1, RGN, RIOX2, CHD6,
GSTO2, TMEM131L, RAD51C, SRP54, ZMAT2, FBXL12, ZNF263, ALG8, MTNAP1, WDR36, RAB5A, AFDN, PDE4B, PRR15L, HOGA1, CEP295, FSAF1, UBE2N, SNHG1, DDIT4L, RAD17, GCOM1, IQGAP3, HNRNPA0, UBE2K,
ALDH2, PIN4, LOC100289026, SNCB, FGG, ZWINT, DPY19L3, MMP24, RELCH, UFSP2, CKS1B, LANCL1, DENR, ETF1, TMEM65, MPP1, THRB, NAV2-AS4, MAPK1, ZNF574, CKAP2, KIF13B, LARP4B, ATRN, CIRBP-AS1,
WAPL, LNP1, SLC35F2, SCARA5, CORO1C, NFYB, HACD3, LDAF1, AHCYL1, WDR12, IGSF1, SGPL1, CDCA8, PER2, CSF2RA, DBT, PARD6G-AS1, UBE2T, FMNL3, SCYL2, ROCK1, NRM, SDHAF2, SHCBP1, RAB11FIP1

Study: GSE8961
Link: http://www.ncbi.nlm.nih.gov/geo/query/acc.cgi?acc=GSE8961
